Organism: Homo sapiens
Source: Enrichr library LINCS L1000 Chem Pert
Set type: genes differentially expressed after treatment with a drug or compound
Resource: https://clue.io/

Up-regulated or higher (86):
ADCY2, ADH5, AKR1B1, AKR1C2, ALMS1, ALX3, AP1M2, AP2S1, APEH, ARHGAP33, ARHGAP35, ASMTL, ASRGL1, BAG4, BAHCC1, BTBD2, BTF3P11, C11orf71, C2CD5, C5, CA4, CACNG4, CACNG5, CALM1, CCL18,
CD40, CDH3, CDHR1, CEP76, CHRNA9, CLPP, CNOT8, COL8A2, COQ8A, CRHR1, CROCC, CYP2W1, DCAF10, DDR2, DMWD, DNMT3L, DYNC2LI1, EDA2R, EMC7, EN1, EPOR, ERC2, ERLIN1, ESR1, EZH2,
GAPDH, GJB3, GPC1, GPR31, GRID2, HDAC6, HEMK1, HEY1, IFI44L, JUN, MAGEB2, MAIP1, MNAT1, NOS3, NPAS2, NPRL3, PHKB, PLP1, PLXDC1, PPP1R14B, PPP2R5D, RBM15B, RERE, RFX1, RGS5,
RPL18, SMYD3, SNCA, SOS2, SOX11, SPN, SPPL2B, TNPO2, TRIM13, UBE2C, UFM1

Down-regulated or lower (23):
- ABCB6 (ATP binding cassette subfamily B member 6 (LAN blood group))
- ADA (adenosine deaminase)
- AGGF1 (angiogenic factor with G-patch and FHA domains 1)
- ALOX5 (arachidonate 5-lipoxygenase)
- AOAH (acyloxyacyl hydrolase)
- ATP6V0E1 (ATPase H+ transporting V0 subunit e1)
- CHD3 (chromodomain helicase DNA binding protein 3)
- DNAH3 (dynein axonemal heavy chain 3)
- DRAM1 (DNA damage regulated autophagy modulator 1)
- DSP (desmoplakin)
- EED (embryonic ectoderm development)
- ELK4 (ETS transcription factor ELK4)
- ETF1 (eukaryotic translation termination factor 1)
- ETHE1 (ETHE1 persulfide dioxygenase)
- HROB (homologous recombination factor with OB-fold)
- INPP5B (inositol polyphosphate-5-phosphatase B)
- MROH9 (maestro heat like repeat family member 9)
- NMT1 (N-myristoyltransferase 1)
- NOSIP (nitric oxide synthase interacting protein)
- NOTCH1 (notch receptor 1)
- NPR2 (natriuretic peptide receptor 2)
- RRAGA (Ras related GTP binding A)
- SESN1 (sestrin 1)

Set: CPC007 A549 6H-kuc103443n-10.0
